Organism: Homo sapiens
Source: Harmonizome dataset Carcinogenome Chemical Perturbation Carcinogenicity Signatures
Set type: small molecule perturbation
Association: gene-small molecule perturbation associations by differential expression of gene following small molecule perturbation
Measurement: gene expression by L1000 assay

Increased expression (23):
- P4HTM (prolyl 4-hydroxylase, transmembrane)
- RPL39L (ribosomal protein L39 like)
- STIMATE (STIM activating enhancer)
- NUCB2 (nucleobindin 2)
- CHMP6 (charged multivesicular body protein 6)
- ADGRE5 (adhesion G protein-coupled receptor E5)
- NOTCH1 (notch receptor 1)
- MLLT11 (MLLT11 transcription factor 7 cofactor)
- ST3GAL5 (ST3 beta-galactoside alpha-2,3-sialyltransferase 5)
- PPARG (peroxisome proliferator activated receptor gamma)
- CXCL2 (C-X-C motif chemokine ligand 2)
- HERPUD1 (homocysteine inducible ER protein with ubiquitin like domain 1)
- UGDH (UDP-glucose 6-dehydrogenase)
- AKT1 (AKT serine/threonine kinase 1)
- FCHO1 (FCH and mu domain containing endocytic adaptor 1)
- SLC35B1 (solute carrier family 35 member B1)
- DNMT3A (DNA methyltransferase 3 alpha)
- ADH5 (alcohol dehydrogenase 5 (class III), chi polypeptide)
- SQOR (sulfide quinone oxidoreductase)
- RNPS1 (RNA binding protein with serine rich domain 1)
- IKZF1 (IKAROS family zinc finger 1)
- DDX42 (DEAD-box helicase 42)
- SLC2A6 (solute carrier family 2 member 6)

Decreased expression (23):
- ST6GALNAC2 (ST6 N-acetylgalactosaminide alpha-2,6-sialyltransferase 2)
- ADI1 (acireductone dioxygenase 1)
- CD320 (CD320 molecule)
- ITGB1BP1 (integrin subunit beta 1 binding protein 1)
- PCNA (proliferating cell nuclear antigen)
- TUBB6 (tubulin beta 6 class V)
- FASTKD5 (FASTK mitochondrial RNA regulator 5)
- VAT1 (vesicle amine transport 1)
- OXA1L (OXA1L mitochondrial inner membrane insertase)
- NGRN (neugrin, neurite outgrowth associated)
- CDC42 (cell division cycle 42)
- ALDH7A1 (aldehyde dehydrogenase 7 family member A1)
- CCNB2 (cyclin B2)
- VDAC1 (voltage dependent anion channel 1)
- SLC35F2 (solute carrier family 35 member F2)
- GNAS (GNAS complex locus)
- TM9SF3 (transmembrane 9 superfamily member 3)
- KIFC1 (kinesin family member C1)
- G3BP1 (G3BP stress granule assembly factor 1)
- SLC7A5 (solute carrier family 7 member 5)
- CTSL (cathepsin L)
- BTNL2 (butyrophilin like 2)
- DDIT4 (DNA damage inducible transcript 4)

Gene list: CRCGN012_HEPG2_24H:I24
cyclosporin-a 0.62 um perturbation at 24 h in HEPG2 (Carcinogenome)
